# MAD2L1BP

Organism: Homo sapiens
Source: Enrichr library LINCS L1000 CRISPR KO Consensus Sigs
Set type: genes differentially expressed after knockdown, knockout, mutation or overexpression of the named gene
Resource: https://maayanlab.cloud/sigcom-lincs/#/Download

Up-regulated or higher (248):
LMNA, TPBG, SLC7A5, BASP1, TBC1D9B, RAB21, RGS16, TASOR2, TNNT1, CD163, PRSS23, TBC1D8, GPRC5A, PTK2B, ACTA1, NDUFB2, SCGB2A1, ANXA4, MID1, SNAI2, PAPSS1, SPATA20, CD14, RAB29, DUSP4,
NOP56, DNAJC2, ATF3, PLXND1, NPC1, DPYSL2, ARPC1B, IL1RN, MET, RUNX3, EPHA2, FNDC3B, KRT18, SIK1, HOMER1, TNFRSF10B, AHNAK, TSLIG3A, ASS1, YTHDF1, HSPB8, GLIPR1, ADGRG2, RNASET2, IGFBP6,
SGK1, LAPTM4B, ABHD6, BMP4, CX3CR1, MN1, GPX1, PLXNB2, OXTR, EMP1, UTP3, GNAS, AMOTL2, NOP16, EZR, NCOA3, ADAMTS1, PABPC4, MVP, EHD3, IFI27, LMO2, KANK1, MYOF, KRT23,
SLC30A1, PEG10, TIMP1, ESF1, KIF5B, CHAC1, ITM2C, DUSP7, CSF1R, AUTS2, KPNA2, KMO, NLRP2, ELF3, MMP7, SCGB1D2, UBE2Q1, CEACAM5, ZC3HAV1, IFIT1, HSPH1, PHACTR2, LXN, GGT1, GALNT3,
IER5, CRABP1, MAPK6, STC2, ACTN4, TOR4A, DHRS2, FOSB, FXYD3, TGFBI, MSLN, WWC1, PCOLCE2, EPS8L2, PFKP, FNBP1, ABCG1, ASAP2, TRIM14, TRIAP1, CDKN1A, SLC2A10, S100A8, ZYX, SCGB2A2,
MXRA7, SLC2A1, TSC22D2, COL4A1, AREG, GALNT1, TMEM243, FOLR1, SLCO3A1, SPATS2L, TIPARP, ABLIM1, DUSP5, ISG15, ATP5MF, LPXN, RBMS1, SIRPA, BLNK, DUSP3, RIPK4, MGLL, S100A11, GALNT14, KRT17,
ZNF395, EMX2, RBM34, ADRB2, PELI1, ITGB2, PFDN2, VAMP8, TNFRSF12A, TNFRSF11B, ADIRF, ADCY9, BMP2, KLF4, LAMB3, RND3, CUX1, DTX4, ZBED2, DAB2, SLC2A5, USO1, TNFSF10, GAL, DNAJB6,
SERPINA1, ROCK2, TENT5A, DSE, SOX11, ASXL2, PTN, KRT19, AKAP8, ARHGAP17, DDX21, CSRP2, CXCL10, SLC20A1, ANXA9, TPD52L1, MNAT1, BIK, SERPINB2, NAA15, ZDHHC11, ACTC1, PDZD2, CRABP2, INAVA,
DKK1, AP3D1, CA12, BAMBI, TOB1, PLAAT3, TRIM29, PGBD5, TUBB6, TICAM1, STX4, TRIM44, S100A10, PPFIA1, P3H2, CUL1, IGF2BP3, MRPL18, SLC39A8, PLK2, GSDME, LIMCH1, AMIGO2, HMOX1, RFTN1,
TFPI2, EIF3A, TSPAN1, CHST15, NT5E, TP53I3, KRT7, ZFC3H1, SMURF2, DRAM1, DDX42, SLPI, SERPINB5, ZFP36, FKBP11, PPP2R3A, SLC38A1, PODXL, ANKRD11, HK2, FHL2, GALNT2, SLC35G2

Down-regulated or lower (241):
ACTL6A, ADGRL3, AEBP1, AGTR1, AKAP7, ALAD, ALDH1A1, ALDH1A2, ALDH6A1, ALDH9A1, ALDOC, ANPEP, APOLD1, ARG2, ARHGAP6, ASF1B, ASH2L, ATAD2, AZGP1, BAG6, BMI1, BRCA1, CADPS2, CALCA, CCNE2,
CCNF, CD320, CD96, CDC42, CDC45, CDCA4, CDKN1B, CDKN2C, CETN2, CFI, CHN2, CNOT8, COG5, COLEC12, CPB1, CRISPLD2, CSF2RB, CXCL5, CYBRD1, CYP39A1, CYTL1, DCXR, DEK, DEPP1, DHCR24,
DMAC2L, DPYD, DTL, DTWD1, DUT, EAPP, ECHDC2, EHMT2, EIF2AK1, ELOVL5, ENO2, ENPP4, ETFB, ETV1, FADS1, FADS2, FAM8A1, FASN, FAXDC2, FLNA, GAS1, GASK1B, GCA, GLOD4, GMDS,
GOLM1, GOLT1B, GPM6B, GPRASP1, GPSM2, GSTM3, HACD3, HBB, HLA-DPB1, HMG20B, HMGA1, HMGB2, HMGB3, HMGN4, HS2ST1, HSD11B1, HSD17B8, HYOU1, ID4, IDH2, IGFBP5, IL1R1, IL6ST, INSIG1, ITPR3,
KCNN2, KIFC1, KLHL9, LAMA4, LBR, LEF1, LEPR, LIG1, LMAN1, LSM2, LTF, LUM, MAGEA12, MAGEA3, MAGEA6, MAGT1, MANSC1, MAOA, MAPK13, MAPK14, MCUR1, MDC1, MFAP2, MICU2, MMD,
MME, MMP12, MMUT, MPP1, MRPS18B, NARF, NCAPD3, NDP, NEFH, NIPSNAP2, NOVA1, NPTX1, NQO2, NR2F1, NREP, NRN1, NSDHL, NSMCE4A, NUDT3, NUSAP1, OGFOD3, OLFM4, PCP4, PDK4, PDZRN3,
PEMT, PEX11A, PEX2, PKIA, PLIN2, PLN, PLP1, PMP2, PNRC1, POLE2, PRDX2, PRKD1, PRKDC, PSME1, PSPH, PSRC1, PTGER3, RAB20, RAD23B, RAMP3, RBBP4, RCOR3, RDH11, RELN, RFNG,
RNF144A, RNF5, RRM1, RSBN1, S100B, SC5D, SCAMP1, SELENOP, SERPINA3, SETMAR, SFRP1, SFRP4, SFTPA2, SIRT5, SLC2A4RG, SLC37A4, SLC44A4, SLIT2, SOAT1, SORBS1, SORD, SPTSSA, SRPK1, SRPX, SSBP2,
SSR1, SSX2IP, STEAP1, STMN2, STXBP2, SVIL, TCIM, TGFBR2, TM7SF2, TMEM106C, TMEM123, TMEM14B, TMEM164, TMEM168, TMEM38B, TMSB15A, TNC, TRMT5, TSPAN6, TSPAN7, TUBB, TUBB2A, TUBB2B, TWIST1, TXNIP,
UBE2D1, UBL4A, UNG, USP1, VAT1, VBP1, WDR7, XPO7, ZBTB16, ZBTB18, ZFP36L1, ZNF177, ZNF266, ZNF318, ZNF32, ZSCAN18
